Gene list: BRD-K34294489_-666_HEPG2_6.0_h_10.0_um
Species: Homo sapiens
Database: Harmonizome dataset LINCS L1000 CMAP Signatures of Differentially Expressed Genes for Small Molecules
Set type: small molecule perturbation
Association: gene-small molecule associations by differential expression of gene following small molecule perturbation
Measurement: gene expression by L1000 assay

Increased expression (51):
- 1060P11.3
- AKR1B10 (aldo-keto reductase family 1 member B10)
- ALDH1A2 (aldehyde dehydrogenase 1 family member A2)
- CARMIL1 (capping protein regulator and myosin 1 linker 1)
- CD24 (CD24 molecule)
- CD9 (CD9 molecule)
- CDC25B (cell division cycle 25B)
- CFD (complement factor D)
- CLDN10 (claudin 10)
- CPVL (carboxypeptidase vitellogenic like)
- CRIP1 (cysteine rich protein 1)
- CSGALNACT1 (chondroitin sulfate N-acetylgalactosaminyltransferase 1)
- CSRP2 (cysteine and glycine rich protein 2)
- CYTH1 (cytohesin 1)
- DEFB1 (defensin beta 1)
- DUSP6 (dual specificity phosphatase 6)
- F13A1 (coagulation factor XIII A chain)
- FBLN1 (fibulin 1)
- FOSL1 (FOS like 1, AP-1 transcription factor subunit)
- FTH1 (ferritin heavy chain 1)
- FZD7 (frizzled class receptor 7)
- GPX3 (glutathione peroxidase 3)
- HES1 (hes family bHLH transcription factor 1)
- ID1 (inhibitor of DNA binding 1)
- ID2 (inhibitor of DNA binding 2)
- ID4 (inhibitor of DNA binding 4)
- IL1R2 (interleukin 1 receptor type 2)
- IRS2 (insulin receptor substrate 2)
- JAG1 (jagged canonical Notch ligand 1)
- KIF5C (kinesin family member 5C)
- KYNU (kynureninase)
- LEFTY1 (left-right determination factor 1)
- MS4A4A (membrane spanning 4-domains A4A)
- MTSS1 (MTSS I-BAR domain containing 1)
- NMU (neuromedin U)
- PLPP3 (phospholipid phosphatase 3)
- PTX3 (pentraxin 3)
- RAP1GAP (RAP1 GTPase activating protein)
- SDC4 (syndecan 4)
- SERPINE1 (serpin family E member 1)
- SFN (stratifin)
- SFRP1 (secreted frizzled related protein 1)
- SORBS3 (sorbin and SH3 domain containing 3)
- SOX9 (SRY-box transcription factor 9)
- SRC (SRC proto-oncogene, non-receptor tyrosine kinase)
- TLE1 (TLE family member 1, transcriptional corepressor)
- TMC5 (transmembrane channel like 5)
- TMSB15A (thymosin beta 15A)
- TNFAIP3 (TNF alpha induced protein 3)
- TSKU (tsukushi, small leucine rich proteoglycan)
- VAT1 (vesicle amine transport 1)

Decreased expression (26):
- ACAA2 (acetyl-CoA acyltransferase 2)
- C2CD5 (C2 calcium dependent domain containing 5)
- CCND2 (cyclin D2)
- CDKN2A (cyclin dependent kinase inhibitor 2A)
- CEBPA (CCAAT enhancer binding protein alpha)
- COL4A5 (collagen type IV alpha 5 chain)
- CXCL13 (C-X-C motif chemokine ligand 13)
- ENPP2 (ectonucleotide pyrophosphatase/phosphodiesterase 2)
- FGF13 (fibroblast growth factor 13)
- GALNT3 (polypeptide N-acetylgalactosaminyltransferase 3)
- GOLGA8A (golgin A8 family member A)
- GOLGA8B (golgin A8 family member B)
- GZMB (granzyme B)
- HOXC6 (homeobox C6)
- IGFBP7 (insulin like growth factor binding protein 7)
- IGHM (immunoglobulin heavy constant mu)
- KPNA2 (karyopherin subunit alpha 2)
- LYZ (lysozyme)
- MGP (matrix Gla protein)
- NPY1R (neuropeptide Y receptor Y1)
- PLK1 (polo like kinase 1)
- SERPINA1 (serpin family A member 1)
- TXNIP (thioredoxin interacting protein)
- VAMP1 (vesicle associated membrane protein 1)
- VCAM1 (vascular cell adhesion molecule 1)
- VEGFA (vascular endothelial growth factor A)
